Signature: AMIODARONE
Species: Homo sapiens
Database: PTMsigDB
Category: sites that change under a drug in P100 assays

Proteins with sites that go up (93):
- ABLIM3 (actin binding LIM protein family member 3): S394 up
- AFDN (afadin, adherens junction formation factor): S1107 up
- AKAP13 (A-kinase anchoring protein 13): S1565 up
- AMPD2 (adenosine monophosphate deaminase 2): S168 up
- BARD1 (BRCA1 associated RING domain 1): T299 up
- CAAP1 (caspase activity and apoptosis inhibitor 1): S312 up
- CARMIL2 (capping protein regulator and myosin 1 linker 2): S1381 up
- CD2AP (CD2 associated protein): S510 up
- CDC42EP3 (CDC42 effector protein 3): S144 up
- CDCA3 (cell division cycle associated 3): S68 up
- CDR2L (cerebellar degeneration related protein 2 like): T154 up
- CFL1 (cofilin 1): S3 up
- CLIP1 (CAP-Gly domain containing linker protein 1): S204 up
- COBL (cordon-bleu WH2 repeat protein): S269 up
- CWC22 (CWC22 spliceosome associated protein): S829 up
- DGCR8 (DGCR8 microprocessor complex subunit): S95 up
- DSTN (destrin, actin depolymerizing factor): S3 up
- DYNC1LI1 (dynein cytoplasmic 1 light intermediate chain 1): S510 up
- DYNC1LI2 (dynein cytoplasmic 1 light intermediate chain 2): S383 up
- EIF3F (eukaryotic translation initiation factor 3 subunit F): S258 up
- EIF4B (eukaryotic translation initiation factor 4B): S422 up
- EPN3 (epsin 3): T495 up
- FBL (fibrillarin rRNA 2'-O-methyltransferase): S124 up
- FXR2 (FMR1 autosomal homolog 2): T411 up
- GEMIN7 (gem nuclear organelle associated protein 7): T3 up
- GIGYF2 (GRB10 interacting GYF protein 2): S30 up
- GON4L (gon-4 like): S1255 up
- HERC1 (HECT and RLD domain containing E3 ubiquitin protein ligase family member 1): S1521 up
- HNRNPA1 (heterogeneous nuclear ribonucleoprotein A1): S22 up
- HNRNPA2B1 (heterogeneous nuclear ribonucleoprotein A2/B1): S225 up
- HNRNPU (heterogeneous nuclear ribonucleoprotein U): S4 up
- HRC (histidine rich calcium binding protein): S221 up
- IGF2R (insulin like growth factor 2 receptor): S2409 up
- ITGB4 (integrin subunit beta 4): S1474 up
- JUNB (JunB proto-oncogene, AP-1 transcription factor subunit): S259 up
- LMNA (lamin A/C): S22 up; S404 up
- LMNB1 (lamin B1): S391 up; S23 up
- MACF1 (microtubule actin crosslinking factor 1): S1367 up
- MAP1A (microtubule associated protein 1A): S1172 up
- MAP4K4 (mitogen-activated protein kinase kinase kinase kinase 4): S710 up
- MAP7D1 (MAP7 domain containing 1): S399 up; S446 up
- MTA1 (metastasis associated 1): T564 up
- MYO18B (myosin XVIIIB): S2495 up
- NELFE (negative elongation factor complex member E): S181 up
- NES (nestin): S325 up
- NHSL3 (NHS like 3): S959 up
- NOC2L (NOC2 like nucleolar associated transcriptional repressor): S56 up
- OPTN (optineurin): S526 up
- PALM2AKAP2 (PALM2 and AKAP2 fusion): S135 up
- PATJ (PATJ crumbs cell polarity complex component): T335 up
- PCYT1A (phosphate cytidylyltransferase 1A, choline): S315 up
- PDPK1 (3-phosphoinositide dependent protein kinase 1): T37 up
- PGAM1 (phosphoglycerate mutase 1): S118 up
- PIMREG (PICALM interacting mitotic regulator): S129 up
- PJA2 (praja ring finger ubiquitin ligase 2): S309 up
- PPFIBP1 (PPFIB scaffold protein 1): S37 up
- PPIG (peptidylprolyl isomerase G): S687 up
- PPP1R12A (protein phosphatase 1 regulatory subunit 12A): S507 up
- PPP1R35 (protein phosphatase 1 regulatory subunit 35): S52 up
- PRKAB2 (protein kinase AMP-activated non-catalytic subunit beta 2): S108 up
- PRP4K (pre-mRNA processing factor kinase PRP4K): S277 up; S328 up
- PTGES3 (prostaglandin E synthase 3): S113 up
- RANBP2 (RAN binding protein 2): S3207 up
- RASAL2 (RAS protein activator like 2): S928 up
- RBM15 (RNA binding motif protein 15): S674 up
- RBM26 (RNA binding motif protein 26): S127 up
- RNF20 (ring finger protein 20): S138 up
- RPS29 (ribosomal protein S29): S9 up
- RPS8 (ribosomal protein S8): T130 up
- RSL1D1 (ribosomal L1 domain containing 1): S361 up
- RTKN (rhotekin): S529 up
- SAFB2 (scaffold attachment factor B2): S444 up
- SATB2 (SATB homeobox 2): S20 up
- SELENON (selenoprotein N): S13 up
- SH3BP1 (SH3 domain binding protein 1): S262 up
- SIN3A (SIN3 transcription regulator family member A): S860 up
- SLC4A1AP (solute carrier family 4 member 1 adaptor protein): S82 up
- SPAG1 (sperm associated antigen 1): S423 up
- SRCAP (Snf2 related CREBBP activator protein): S2430 up
- SREK1 (splicing regulatory glutamic acid and lysine rich protein 1): T363 up
- SREK1IP1 (SREK1 interacting protein 1): T146 up
- STIM1 (stromal interaction molecule 1): S608 up
- SURF6 (surfeit 6): T229 up
- THRAP3 (thyroid hormone receptor associated protein 3): S408 up
- TJP1 (tight junction protein 1): S178 up; S175 up
- TMEM184B (transmembrane protein 184B): S388 up
- TSC22D4 (TSC22 domain family member 4): S165 up
- UBTF (upstream binding transcription factor): S389 up
- USP24 (ubiquitin specific peptidase 24): S1299 up
- UTP3 (UTP3 small subunit processome component): S365 up
- VASP (vasodilator stimulated phosphoprotein): S239 up
- WRNIP1 (WRN helicase interacting protein 1): S65 up
- ZNF592 (zinc finger protein 592): S322 up

Proteins with sites that go down (114):
- A9Z1X7: S547 down
- ACIN1 (apoptotic chromatin condensation inducer 1): S216 down
- ACLY (ATP citrate lyase): S455 down
- AHSG (alpha 2-HS glycoprotein): S138 down
- AJUBA (ajuba LIM protein): S263 down
- ANK3 (ankyrin 3): S1459 down
- ARAF (A-Raf proto-oncogene, serine/threonine kinase): S186 down
- ARHGAP29 (Rho GTPase activating protein 29): S1019 down
- BCAR3 (BCAR3 adaptor protein, NSP family member): S290 down
- BUB3 (BUB3 mitotic checkpoint protein): S325 down
- CAMSAP3 (calmodulin regulated spectrin associated protein family member 3): S431 down
- CARHSP1 (calcium regulated heat stable protein 1): S30 down
- CCDC85C (coiled-coil domain containing 85C): S246 down
- CEP68 (centrosomal protein 68): S478 down
- CLASP2 (cytoplasmic linker associated protein 2): S370 down
- CNOT12 (CCR4-NOT transcription complex subunit 12): S691 down; S672 down
- CTNND1 (catenin delta 1): S252 down
- DBNL (drebrin like): S269 down
- DDX21 (DExD-box helicase 21): S71 down
- DLG5 (discs large MAGUK scaffold protein 5): S264 down
- DNAJC6 (DnaJ heat shock protein family (Hsp40) member C6): S570 down
- DNAJC9 (DnaJ heat shock protein family (Hsp40) member C9): S109 down
- DPYSL2 (dihydropyrimidinase like 2): T509 down
- DST (dystonin): S1382 down
- DTD1 (D-aminoacyl-tRNA deacylase 1): S197 down
- DTL (denticleless E3 ubiquitin protein ligase adapter): T429 down
- EBAG9 (estrogen receptor binding site associated antigen 9): S36 down
- EHBP1 (EH domain binding protein 1): S964 down
- EIF2A (eukaryotic translation initiation factor 2A): S506 down
- EIF4G3 (eukaryotic translation initiation factor 4 gamma 3): S1156 down
- EIF5B (eukaryotic translation initiation factor 5B): S164 down; S113 down
- EPB41L2 (erythrocyte membrane protein band 4.1 like 2): S87 down
- EPB41L3 (erythrocyte membrane protein band 4.1 like 3): S99 down
- FBXO42 (F-box protein 42): S488 down
- FGD6 (FYVE, RhoGEF and PH domain containing 6): S605 down
- FNBP1 (formin binding protein 1): S296 down
- FUNDC2 (FUN14 domain containing 2): S151 down
- GSDMD (gasdermin D): S181 down
- GSK3A (glycogen synthase kinase 3 alpha): Y279 down
- H1-3 (H1.3 linker histone, cluster member): T18 down
- H1-4 (H1.4 linker histone, cluster member): T18 down
- HDGFL2 (HDGF like 2): S454 down
- JCAD (junctional cadherin 5 associated): S885 down
- KLC1 (kinesin light chain 1): S521 down
- KLC2 (kinesin light chain 2): S582 down
- KLC3 (kinesin light chain 3): S466 down
- KLF12 (KLF transcription factor 12): S273 down
- LAD1 (ladinin 1): S394 down
- LRRFIP1 (LRR binding FLII interacting protein 1): S120 down
- LUZP1 (leucine zipper protein 1): S932 down
- MAP1B (microtubule associated protein 1B): S1400 down
- MAP4 (microtubule associated protein 4): S1073 down; S941 down
- MARCKSL1 (MARCKS like 1): T148 down
- MPRIP (myosin phosphatase Rho interacting protein): S993 down
- MYBBP1A (MYB binding protein 1a): S1290 down
- MYH9 (myosin heavy chain 9): S1943 down
- MYOF (myoferlin): S1915 down
- NCOA5 (nuclear receptor coactivator 5): S126 down
- NEFM (neurofilament medium chain): S680 down
- NFATC4 (nuclear factor of activated T cells 4): S289 down
- NOP2 (NOP2 nucleolar protein): S732 down
- NUCLEOLIN (nucleolin multifunctional protein): T121 down; T76 down
- NUMA1 (nuclear mitotic apparatus protein 1): S1862 down
- NUMBL (NUMB like endocytic adaptor protein): S224 down
- NUP160 (nucleoporin 160): S1157 down
- OGFR (opioid growth factor receptor): S315 down
- PARD3 (par-3 family cell polarity regulator): S174 down
- PARN (poly(A)-specific ribonuclease): S163 down
- PCYT1B (phosphate cytidylyltransferase 1B, choline): S315 down
- PDCD5 (programmed cell death 5): S119 down
- PEA15 (proliferation and apoptosis adaptor protein 15): S104 down
- PGM1 (phosphoglucomutase 1): S117 down
- PHLDB2 (pleckstrin homology like domain family B member 2): S212 down
- PI4KB (phosphatidylinositol 4-kinase beta): S428 down
- PIK3C2A (phosphatidylinositol-4-phosphate 3-kinase catalytic subunit type 2 alpha): S338 down
- PKP3 (plakophilin 3): S314 down; S238 down
- PLEC (plectin): S1721 down; T4030 down; S4382 down
- PLEKHA5 (pleckstrin homology domain containing A5): S855 down
- PPFIA1 (PPFI scaffold protein A1): S763 down
- PPP1R13L (protein phosphatase 1 regulatory subunit 13 like): S526 down
- PRRC2C (proline rich coiled-coil 2C): S1013 down; S878 down
- PTPN12 (protein tyrosine phosphatase non-receptor type 12): S435 down
- PTPN14 (protein tyrosine phosphatase non-receptor type 14): S642 down
- RALBP1 (ralA binding protein 1): S645 down
- RAPGEF1 (Rap guanine nucleotide exchange factor 1): S296 down
- RAPH1 (Ras association (RalGDS/AF-6) and pleckstrin homology domains 1): S845 down
- RIN2 (Ras and Rab interactor 2): S366 down
- RIPK1 (receptor interacting serine/threonine kinase 1): S320 down
- RNPS1 (RNA binding protein with serine rich domain 1): S266 down
- RRP15 (ribosomal RNA processing 15 homolog): T19 down
- SCRIB (scribble planar cell polarity protein): S1378 down
- SEPTIN9 (septin 9): S23 down; S30 down
- SERBP1 (SERPINE1 mRNA binding protein 1): S330 down
- SNUPN (snurportin 1): S350 down
- SORT1 (sortilin 1): S825 down
- SPTBN1 (spectrin beta, non-erythrocytic 1): T2328 down
- SSH3 (slingshot protein phosphatase 3): S37 down
- STMN1 (stathmin 1): S16 down; S63 down
- SYNPO (synaptopodin): S685 down
- TBC1D22B (TBC1 domain family member 22B): S154 down
- TBC1D4 (TBC1 domain family member 4): S588 down
- TERF2IP (TERF2 interacting protein): S203 down
- TMCC2 (transmembrane and coiled-coil domain family 2): S438 down
- TNIP1 (TNFAIP3 interacting protein 1): S442 down
- TNS1 (tensin 1): S915 down
- TPD52L2 (TPD52 like 2): S166 down
- TPX2 (TPX2 microtubule nucleation factor): S486 down
- TRA2B (transformer 2 beta homolog): T201 down
- TTYH3 (tweety family member 3): S496 down
- UBE2O (ubiquitin conjugating enzyme E2 O): S515 down
- URI1 (URI1 prefoldin like chaperone): S372 down
- ZC2HC1A (zinc finger C2HC-type containing 1A): S292 down
- ZNF146 (zinc finger protein 146): S207 down
- ZNF185 (zinc finger protein 185 with LIM domain): S64 down

Proteins with sites that go both ways (9):
- AHNAK (AHNAK nucleoprotein): S93 down; S1068 down; S2708 down; S5031 down; S5448 down; S3220 up; S5763 down
- ATG16L1 (autophagy related 16 like 1): S268 up; S287 up; S269 down
- BCLAF1 (BCL2 associated transcription factor 1): S268 up; S496 down; S648 down
- EEF2 (eukaryotic translation elongation factor 2): S279 down; T57 up
- JPT1 (Jupiter microtubule associated homolog 1): S87 up; S31 down
- MVB12A (multivesicular body subunit 12A): S170 up; S232 down
- NPM1 (nucleophosmin 1): S4 up; S88 down
- SRRM2 (serine/arginine repetitive matrix 2): S2449 up; S440 up; S924 down
- ZC3H18 (zinc finger CCCH-type containing 18): S868 up; S534 down
